Organism: Homo sapiens
Source: Harmonizome dataset CMAP Signatures of Differentially Expressed Genes for Small Molecules
Set type: small molecule perturbation
Association: gene-small molecule associations by differential expression of gene following small molecule perturbation
Measurement: gene expression by microarray

Increased expression (100):
- ALDOB (aldolase, fructose-bisphosphate B)
- ANKLE2 (ankyrin repeat and LEM domain containing 2)
- AQP3 (aquaporin 3 (Gill blood group))
- ASAP3 (ArfGAP with SH3 domain, ankyrin repeat and PH domain 3)
- BHLHE40 (basic helix-loop-helix family member e40)
- BIRC3 (baculoviral IAP repeat containing 3)
- CA11 (carbonic anhydrase 11 (inactive))
- CAMK1 (calcium/calmodulin dependent protein kinase I)
- CARD14 (caspase recruitment domain family member 14)
- CCL5 (C-C motif chemokine ligand 5)
- CDC14B (cell division cycle 14B)
- CELSR2 (cadherin EGF LAG seven-pass G-type receptor 2)
- CFAP70 (cilia and flagella associated protein 70)
- CHAC1 (ChaC glutathione specific gamma-glutamylcyclotransferase 1)
- CLCN7 (Cl-/H+ antiporter 7)
- CLUHP3 (CLUH pseudogene 3)
- CRKL (CRK like proto-oncogene, adaptor protein)
- DDIT3 (DNA damage inducible transcript 3)
- DHRS12 (dehydrogenase/reductase 12)
- DMPK (DM1 protein kinase)
- DUSP4 (dual specificity phosphatase 4)
- ECE1 (endothelin converting enzyme 1)
- EDN1 (endothelin 1)
- EGR3 (early growth response 3)
- EMID1 (EMI domain containing 1)
- ERN2 (endoplasmic reticulum to nucleus signaling 2)
- FGD1 (FYVE, RhoGEF and PH domain containing 1)
- FRMD8 (FERM domain containing 8)
- GADD45GIP1 (GADD45G interacting protein 1)
- GPR137 (G protein-coupled receptor 137)
- GRIP2 (glutamate receptor interacting protein 2)
- GRM8 (glutamate metabotropic receptor 8)
- GYG2 (glycogenin 2)
- HMGCS1 (3-hydroxy-3-methylglutaryl-CoA synthase 1)
- IFT27 (intraflagellar transport 27)
- IL1RAP (interleukin 1 receptor accessory protein)
- IL27RA (interleukin 27 receptor subunit alpha)
- ING1 (inhibitor of growth family member 1)
- INHBE (inhibin subunit beta E)
- ISG20 (interferon stimulated exonuclease gene 20)
- ITPK1 (inositol-tetrakisphosphate 1-kinase)
- JAK2 (Janus kinase 2)
- KCNK12 (potassium two pore domain channel subfamily K member 12)
- LAT2 (linker for activation of T cells family member 2)
- LEFTY1 (left-right determination factor 1)
- LIF (LIF interleukin 6 family cytokine)
- LRRN3 (leucine rich repeat neuronal 3)
- MAFF (MAF bZIP transcription factor F)
- MAGOH2P (mago homolog 2, pseudogene)
- MAK (male germ cell associated kinase)
- MAPK13 (mitogen-activated protein kinase 13)
- MARK4 (microtubule affinity regulating kinase 4)
- MFAP2 (microfibril associated protein 2)
- MOCS1 (molybdenum cofactor synthesis 1)
- MON2 (MON2 regulator of endosome-to-Golgi trafficking)
- MRTFA (myocardin related transcription factor A)
- MTRF1L (mitochondrial translation release factor 1 like)
- MVK (mevalonate kinase)
- MYBL1 (MYB proto-oncogene like 1)
- NECTIN1 (nectin cell adhesion molecule 1)
- NF1 (neurofibromin 1)
- NIPAL3 (NIPA like domain containing 3)
- NLRX1 (NLR family member X1)
- NPM3 (nucleophosmin/nucleoplasmin 3)
- PADI1 (peptidyl arginine deiminase 1)
- PDPR (pyruvate dehydrogenase phosphatase regulatory subunit)
- PEX16 (peroxisomal biogenesis factor 16)
- PMAIP1 (phorbol-12-myristate-13-acetate-induced protein 1)
- POU2F2 (POU class 2 homeobox 2)
- PSMD11 (proteasome 26S subunit, non-ATPase 11)
- PTPN11 (protein tyrosine phosphatase non-receptor type 11)
- RIGI (RNA sensor RIG-I)
- RRBP1 (ribosome binding protein 1)
- RRN3P1 (RRN3 pseudogene 1)
- RUSC2 (RUN and SH3 domain containing 2)
- S100A7 (S100 calcium binding protein A7)
- SCAPER (S-phase cyclin A associated protein in the ER)
- SCLY (selenocysteine lyase)
- SEMA3B (semaphorin 3B)
- SHOX2 (SHOX homeobox 2)
- SLC24A3 (solute carrier family 24 member 3)
- SLC7A11 (solute carrier family 7 member 11)
- SLC8B1 (solute carrier family 8 member B1)
- SPINK4 (serine peptidase inhibitor Kazal type 4)
- SPTBN1 (spectrin beta, non-erythrocytic 1)
- STC1 (stanniocalcin 1)
- SYBU (syntabulin)
- TBL1Y (transducin beta like 1 Y-linked)
- TCF7 (transcription factor 7)
- TEX14 (testis expressed 14, intercellular bridge forming factor)
- TLR5 (toll like receptor 5)
- TMEM63A (transmembrane protein 63A)
- TNS1 (tensin 1)
- TOP3B (DNA topoisomerase III beta)
- TRAIP (TRAF interacting protein)
- TRMT9B (tRNA methyltransferase 9B (putative))
- VAC14 (VAC14 component of PIKFYVE complex)
- VASH2 (vasohibin 2)
- ZC3H7B (zinc finger CCCH-type containing 7B)
- ZXDB (zinc finger X-linked duplicated B)

Decreased expression (98):
ERMAP ALDH1A3 FAM76A WDR25 SMCO4 PRMT7 ROBO1 ALDH1B1 DVL1 FGL1 CSF1R USP19 LRRC61 MICAL3 C1orf159 TPST2 HOXC13 TSC22D4 THRAP3 CYP1A1 MRM1 WDR4 KIF13B GK3 TTC4
OGDH SUSD6 ADM CORO2A RPL13P5 MRPL52 ABHD4 ACSL4 GARRE1 MPP3 CTSK LRP3 FBRS CES3 S100A4 LARP6 RGS2 HNRNPA3P1 PHC1 KDM5C MOSPD3 STX1A PLAU RHBDD3 ZNF34
PIGN HLA-DMA TM7SF3 CPEB3 USB1 KLK5 CYP2R1 ZKSCAN3 PLA2G4C ZNF276 ZNF639 C8ORF60 ZNF219 ZSCAN26 MYO9A ZNF117 INO80D SETD1B XRCC3 JHY MCC CEP97 DOCK4 NUDT18 SLIT2
KLF7 SNTA1 FRMD1 AGMAT CDKN2AIP FAM114A2 PLEKHM2 PRPH TBC1D19 EFNA3 FSTL3 MAN2C1 LRRC37A3 CST6 DEAF1 PNRC1 EN2 GHR TSGA10 PRELID3A SYCP2 PCDHB3 RASAL1

Gene set: etynodiol-5024
